# isoxsuprine-1904

Organism: Homo sapiens
Source: Harmonizome dataset CMAP Signatures of Differentially Expressed Genes for Small Molecules
Set type: small molecule perturbation
Association: gene-small molecule associations by differential expression of gene following small molecule perturbation
Measurement: gene expression by microarray

Increased expression (100):
TAF12, CKMT2, LY86, DHRS2, ETV7, CTH, PDE3B, RALGAPA1, AXIN1, SH2D1A, CNOT6, ZNF280A, GRAMD1B, FOLH1, PIGR, ARHGAP32, SPN, OR2S2, DNAJC3, EGLN2, OSBPL10, CPNE7, CSPP1, NSUN5P1, BCL11B,
TBCD, NAA11, LMO4, GNL3L, MYL9, MICALL1, MYO9A, MADD, DUSP1, FBN1, LRIG2, BMP2, CDHR2, CSGALNACT1, NUP214, NUDT2, SOD2, RUNX3, FBXO41, CLU, MAP7, CTNNA1, RUNX1, PPP2R1B, PDHA2,
SLC30A1, SKAP1, SBNO1, IL1R2, IL11, ROBO4, CHN2, YWHAE, PRKAR1B, ST3GAL2, BICRA, AVPI1, IGL, ACADS, GALNT12, SZRD1, ELMO2, MYO15B, XAB2, PIM1, KCNN4, BDNF, TK2, LOC647070, TCL1A,
KHK, PRDM11, NUP98, PC, CLN8, BCL2L14, BCAS4, SMAD5, MPPE1, CLUHP3, VEGFA, HTR4, ZNF701, GLS, MYL10, ETV1, RPL23, SUPT7L, CD55, AKAP13, ZNF710, RHOQ, MRM1, SLC35H1, PLA2G10

Decreased expression (100):
- OXR1 (oxidation resistance 1)
- BCL7A (BAF chromatin remodeling complex subunit BCL7A)
- C8ORF60
- RPS6KA4 (ribosomal protein S6 kinase A4)
- POU2F1 (POU class 2 homeobox 1)
- LACTB2 (lactamase beta 2)
- ORC2 (origin recognition complex subunit 2)
- SEZ6L2 (seizure related 6 homolog like 2)
- ANKS1A (ankyrin repeat and sterile alpha motif domain containing 1A)
- CMTR1 (cap methyltransferase 1)
- ZCCHC8 (zinc finger CCHC-type containing 8)
- PLEKHF1 (pleckstrin homology and FYVE domain containing 1)
- SLC12A2 (solute carrier family 12 member 2)
- JMJD4 (jumonji domain containing 4)
- TOP2B (DNA topoisomerase II beta)
- MAPK3 (mitogen-activated protein kinase 3)
- PIKFYVE (phosphoinositide kinase, FYVE-type zinc finger containing)
- KLHL26 (kelch like family member 26)
- ACTG2 (actin gamma 2, smooth muscle)
- SPRY1 (sprouty RTK signaling antagonist 1)
- RGP1 (RGP1 partner of RAB6A GEF complex)
- DCTN4 (dynactin subunit 4)
- GSTZ1 (glutathione S-transferase zeta 1)
- MDN1 (midasin AAA ATPase 1)
- DDIT4 (DNA damage inducible transcript 4)
- PYGB (glycogen phosphorylase B)
- OSTM1 (osteoclastogenesis associated transmembrane protein 1)
- CHRNB2 (cholinergic receptor nicotinic beta 2 subunit)
- KLF7 (KLF transcription factor 7)
- ABLIM3 (actin binding LIM protein family member 3)
- ARGLU1 (arginine and glutamate rich 1)
- KRT34 (keratin 34)
- MSANTD2 (Myb/SANT DNA binding domain containing 2)
- CDC45 (cell division cycle 45)
- H2BC4 (H2B clustered histone 4)
- NDE1 (nudE neurodevelopment protein 1)
- PAQR4 (progestin and adipoQ receptor family member 4)
- ATAT1 (alpha tubulin acetyltransferase 1)
- EXOC2 (exocyst complex component 2)
- GALNT11 (polypeptide N-acetylgalactosaminyltransferase 11)
- CEP97 (centrosomal protein 97)
- NINJ1 (ninjurin 1)
- GOLGA8B (golgin A8 family member B)
- CISH (cytokine inducible SH2 containing protein)
- BAG3 (BAG cochaperone 3)
- KIAA0753 (KIAA0753)
- TTLL12 (tubulin tyrosine ligase like 12)
- RIPPLY3 (ripply transcriptional repressor 3)
- FAM174C (family with sequence similarity 174 member C)
- GALNS (galactosamine (N-acetyl)-6-sulfatase)
- PEX12 (peroxisomal biogenesis factor 12)
- CHCHD7 (coiled-coil-helix-coiled-coil-helix domain containing 7)
- PLEKHO2 (pleckstrin homology domain containing O2)
- COASY (Coenzyme A synthase)
- SH3GL1 (SH3 domain containing GRB2 like 1, endophilin A2)
- GNAI1 (G protein subunit alpha i1)
- USP32 (ubiquitin specific peptidase 32)
- STK16 (serine/threonine kinase 16)
- RPA2 (replication protein A2)
- NFE2L3 (NFE2 like bZIP transcription factor 3)
- SHPK (sedoheptulokinase)
- DLEU2 (deleted in lymphocytic leukemia 2)
- SLC25A24 (solute carrier family 25 member 24)
- ADRB2 (adrenoceptor beta 2)
- CSRNP2 (cysteine and serine rich nuclear protein 2)
- WASF3 (WASP family member 3)
- RPS10P5 (ribosomal protein S10 pseudogene 5)
- PCOLCE2 (procollagen C-endopeptidase enhancer 2)
- SRBD1 (S1 RNA binding domain 1)
- ZDHHC18 (zDHHC palmitoyltransferase 18)
- QTRT2 (queuine tRNA-ribosyltransferase accessory subunit 2)
- SFMBT1 (Scm like with four mbt domains 1)
- HSPB8 (heat shock protein family B (small) member 8)
- RECQL4 (RecQ like helicase 4)
- CCP110 (centriolar coiled-coil protein 110)
- MTMR6 (myotubularin related protein 6)
- DBF4 (DBF4-CDC7 kinase regulatory subunit)
- LZTS3 (leucine zipper tumor suppressor family member 3)
- CCNA1 (cyclin A1)
- GALR3 (galanin receptor 3)
- AIRIM (AFG2 interacting ribosome maturation factor)
- PLAU (plasminogen activator, urokinase)
- CDKN1A (cyclin dependent kinase inhibitor 1A)
- ARHGAP5 (Rho GTPase activating protein 5)
- AMOTL2 (angiomotin like 2)
- UBE2NL (ubiquitin conjugating enzyme E2 N like (gene/pseudogene))
- CEP85 (centrosomal protein 85)
- MKLN1 (muskelin 1)
- NMU (neuromedin U)
- CYP27B1 (cytochrome P450 family 27 subfamily B member 1)
- NDFIP1 (Nedd4 family interacting protein 1)
- CHEK2 (checkpoint kinase 2)
- PEX13 (peroxisomal biogenesis factor 13)
- HAS2 (hyaluronan synthase 2)
- TWSG1 (twisted gastrulation BMP signaling modulator 1)
- XK (X-linked Kx blood group antigen, Kell and VPS13A binding protein)
- TCEAL1 (transcription elongation factor A like 1)
- LHFPL6 (LHFPL tetraspan subfamily member 6)
- RASSF1 (Ras association domain family member 1)
- MAMLD1 (mastermind like domain containing 1)
